# AE-85-KE62_10uM

Organism: Homo sapiens
Source: Harmonizome dataset NIBR DRUG-seq U2OS MoA Box Gene Expression Profiles
Set type: drug perturbation
Association: gene-drug perturbation associations by differential expression of gene following drug perturbation
Measurement: gene expression by RNA-seq

Dose=10uM, Belinostat, Apoptosis Inducers;HDACs;Histone Deacetylase 2 (HDAC2) Inhibitors;Histone Deacetylase 1 (HDAC1) Inhibitors;Angiogenesis Inhibitors targeting HDAC1, HDAC2, HDAC9, HDAC5, HDAC7, HDAC8, HDAC11, HDAC10 (Novartis, 6918638)

Increased expression (718):
CYP4F2, MT1E, MT2A, TIMP1, IRGM, CLU, TMPRSS9, MT1X, ISG15, GAST, SLC25A21, RPS5, RPL28, SHD, HBA2, STMN4, NEFH, PRDX1, ATP6V0B, GBP5, JPT1, DLL4, POLR2L, GSTP1, EEF1D,
RPL18, COX6A1, DHRS2, HSPA1A, ATP1B2, GPX4, ZNHIT1, TMEM205, NDUFB10, RPL18A, CHGA, RPL8, CYP4F3, ELOB, FTCD, CALY, VGF, RPS15, DYNLL2, MSRB1, RPS10, NOSIP, CCN2, LOC112694756, SMPD3,
CKB, HBA1, MMP10, OAZ1, SQSTM1, UBA52, IZUMO4, SELENOM, FAU, ZNRD2, SF3B5, GRN, PHLDA2, RPLP2, EGFL7, MAP2K3, FAM89B, DNAJB1, MRPL13, RRM2, CCDC85B, ANTKMT, CIB1, RPS18, RPL36,
BLVRB, RPL35, RNASEH2A, RPL38, ATG101, TUBB4B, MRPL55, TUSC2, RPS15A, DCXR, NXF1, AQP3, TXNIP, ELOF1, MICA, NDUFV1, PRPH2, P4HB, COX5B, PLK3, GNB1L, CDC20, CHPF, SYP, RAB3A,
PRR20G, IFI30, ASMTL, GAPDH, NR4A1, FXYD1, TCN2, ARC, SSR4, ATG4B, SDC4, NAA38, PIKFYVE, BOLA2B, LMNA, RPL37, REEP6, RPL37A, CHST8, SCRT1, ATOX1, TNFSF9, EGR4, NGFR, SYNGR2,
ATP5MC3, TTC9B, ZNF669, EIF4A3, DNAH3, TK1, BAIAP2, NANS, CARHSP1, AVPI1, CYSRT1, MMP1, SREBF1, UPP1, YPEL4, HPCAL1, RND1, COL26A1, RPL11, NUDT22, CCND3, CSRP1, KRT17, POLR2F, INTS11,
UBL5, PARP16, MT1G, FLNC, NAA10, SLC2A3, SERPINB2, COX4I1, ADRM1, TMEM256, IFT22, RPL19, GADD45B, CALN1, MT1F, METRNL, MKNK2, C11orf86, CGREF1, HPCAL4, NDUFA11, CDC37, MRPL41, TPI1, RRAD,
PCSK1N, SYN1, CIAO2B, SH2D4B, TJP3, PIM3, GPAA1, COX6B1, POTEJ, CPA4, BTBD17, DUSP2, LYPD3, BEST4, CD320, SERTAD1, RIMKLA, CLCNKA, CTSB, SCO2, ARRDC4, SERPINE1, DUSP5, TUFM, PTH2,
KCNQ2, DNAI1, LIN37, UBXN1, PI3, RNF181, SYT5, OTOA, ITIH5, CCS, ARFGAP1, EDF1, PER1, SIRT2, SNX8, PLCD1, NDUFS7, PGP, TUBB2A, RPS27, AREG, SIRT7, EXOSC4, BIRC3, C19orf81,
TUBB2B, SBSN, PMM1, PGF, MT1H, HLA-DMA, RNF138, RPS28, FSCN1, GOLGA7B, MAFK, TACC1, TPRN, AURKAIP1, VKORC1, ETFB, IMPDH2, KLC3, HMGA1, NDUFA2, EHD1, RALY, LGALS3BP, DHDH, SRXN1,
PTPN1, HDAC5, ARL4D, BSG, PLA2G15, THEM6, EFNA3, RPS2, SLC17A7, SUPT5H, DEF8, CBX4, TMEM198, SLC52A2, ASB6, TRIM15, RTN2, PAEP, ZNF114, CARD19, LCMT1, A1BG, SNRPD2, CRTAC1, OBSL1,
DUSP18, BCL2L12, GAL3ST1, TAGLN3, DACT3, TECR, TIMP2, RPS3, TUBA4A, IER3, GALK1, CBR1, BOP1, FKBP2, AAK1, GRB2, CHST12, RGS16, ACOT2, ANAPC11, PPP1R3C, CLEC11A, RHPN1, OLIG2, LSR,
COPE, RAET1G, SCYL1, MAP3K14, RPS21, MAFF, RPL23, AAMDC, ACOT7, MPV17L2, PLEC, RUNDC3A, SLC35H1, ABTB1, GCDH, MIDN, RPUSD1, RHOF, VDAC2, EIF3C, LRWD1, N4BP3, POP7, CNFN, LGALS1,
UBB, BBS12, RUVBL2, SPATC1L, PARD6A, FBXL15, PLIN3, BAIAP3, RPS9, OSER1, SLC39A3, IL11, FAM50A, EPHB3, MDH2, ATG2A, SPSB2, NTMT1, MAP1LC3B2, TPPP, NKD2, DRAP1, KIF19, PRKCA, CLTB,
C22orf23, CRISPLD2, UBL7, PNPLA2, NDUFA3, CRLF1, RNASEH2C, ASL, PIH1D1, HID1, C11orf96, CCDC134, AP2S1, SNCB, ARID5A, RPLP1, TGFB1, PRDX5, MMP15, SORT1, CCDC28B, TXNDC17, DRD2, HTR3A, SESN2,
RNASE7, KRTAP19-5, PGM2L1, SPG7, SNRNP25, GNA11, WIPF2, TMEM145, KLF2, PTPRH, TRMT112, ATP6V0D1, CSF3, SMIM29, ETHE1, TBCB, NDUFB9, FOXO1, GDE1, METRN, SOD2, IGSF8, INTS5, OTOP2, TENT5B,
PEX16, UBL4A, STC1, FOS, ADCK5, MAPK8IP2, LPCAT3, ARHGAP9, APRT, ACOT1, ACYP2, AMDHD2, LRRC46, TUBGCP6, CDPF1, IFT43, CIAO1, FXYD7, CDK2AP2, ATP6V0C, POLR2J, DCTN3, CAMKV, RAP1GAP, TBCC,
EMC9, CLBA1, HES6, ROGDI, AZIN2, CBX7, PUSL1, ZFP90, SLC9A1, PPP1R1A, RPL32, INSIG1, SPTAN1, ATP5F1D, PLEKHB2, IER2, BRAT1, TNFRSF9, DRC9, ZC3H12A, DAPK3, ALAS1, RNF114, EIF3K, POLR2H,
ERN1, SPAG4, PRKCG, PDZD2, RHOB, ETV7, PDHA1, TAF10, STAP2, NFKB2, NR4A3, C2CD2L, RPS25, GGA1, FAM174C, ZNF296, NATD1, MAST3, LMTK3, ALDOC, PPY, HAGHL, MCRIP1, RRAS, AFMID,
VASN, BBC3, DHX16, HDAC3, ARRDC1, NDUFV3, EDA, NDUFB7, WDR54, ECHS1, UNC5B, TMEM141, YKT6, DISP2, IPO13, SWI5, EHBP1L1, HAGH, TMEM179B, FAHD2B, HSD17B10, GM2A, ABAT, TKT, RPL27,
ID4, MAN2B1, RPUSD2, RHBDD2, TEDC2, CEP131, ARMC7, UBC, STX1A, ABHD15, OSCP1, KATNB1, LRPAP1, BIK, EIF4EBP2, PQBP1, ARHGAP45, PI4K2A, VAT1, HSPA1B, PLAUR, RAB5C, IRF8, ENTPD8, ANKRD1,
TOLLIP, ALAD, CAMK2N2, SCG2, MRPS34, DDAH2, CD82, BUD31, ORMDL2, ARL14, FRMD8, TUBA1A, GRHL1, PRADC1, HSP90AA1, TMEM52, HAP1, HMOX2, PRDX2, ABCF3, MXD4, SLC16A3, EMD, SCGB1D1, DUSP12,
EMC3, RNF31, TSEN54, PAQR4, LAGE3, PNKD, KCNN1, TMEM86A, HEXIM1, ZNF324, ALKBH7, FBXO36, STX10, MAOB, IL23A, FOSB, ZNHIT2, COL5A3, TALDO1, SLC27A1, MCAT, BTG1, PPP2R5B, ACOX2, TRIB1,
TNXB, GSN, CHAC1, RDH12, ZMAT5, ATF3, KHK, TNFRSF10B, ENKD1, GNG7, CLPTM1, GMPR, BCL10, LHX5, KISS1, FAM43A, MAP1LC3B, INTS1, SLC35D4, KHDC1L, MICALL2, SELENOO, R3HCC1, RHEBL1, YIF1B,
RRP9, TNFAIP3, SPTBN4, SPANXN3, GCAT, RNF40, CDK5RAP1, PGPEP1, WSCD1, ZNF280A, JUND, ITGAX, P3H1, ALKBH5, NDRG1, APLP2, RSRP1, AURKC, MFSD12, RNF24, C1orf52, SNAPC2, ATRIP, PPM1J, GPS2,
UBE2QL1, SIK2, GUK1, PSMD3, FBL, TBC1D16, STAT1, TANGO2, SMARCD2, LRRC8E, SLC2A14, NPRL2, SMIM1, ZNF354B, BEX5, EGR2, RAB24, ESS2, BRINP1, ZFP36, PDZD7, TSPAN9, SLC27A5, FLNB, ZBTB48,
MEGF6, CYB5R1, NEK1, BRMS1L, MFGE8, NQO2, USP20, GMPPB, DHDDS, ZNF593, METTL23, RPL29, MIA, LRRC23, CD55, CDK5, ETV5, PXMP4, CYB5R3, PPP1R35, RAB40B, SLCO4A1, FARP2, TMEM120B, CDK5R2,
SNX29, DHRS9, SH2D3C, GNB2, PHETA1, GNAI2, INKA1, TMC8, PAQR5, SCN4A, PNPLA3, ADARB1, WNT9A, IFT27, CXADR, ROPN1L, FLYWCH1, CORO1B, FAM53C, TMC6, GIPC1, ZDHHC24, RAMAC, POFUT2, ABCA3,
PIGH, PAIP2B, GSTT2, DNAAF3, CD36, TOMM20, GMCL1, RAB39B, TULP3, BAMBI, BCAM, PPFIA3, PRKD2, PCYT2, CENPT, TRAPPC3, VWA5B2, MYO1E

Decreased expression (1566):
CLPTM1L, NNMT, SERPINH1, TRIP6, HDGF, TMSB4X, TYMS, DTYMK, TPM1, TUBA1B, AP1M2, CRYAB, PDLIM1, NEK6, PDLIM2, PCLO, HRNR, TUBB, BIRC5, GNAS, FHL2, RAB34, CMTM3, LSM7, RAB32,
SRI, CDK4, PTMA, FSTL1, IRAK1, S100A10, HSPB1, STMN1, RBM3, MFAP2, PSMB5, PHF19, RHOBTB3, CSDE1, SUMO2, KRT81, RAN, CKAP4, TFDP1, PMF1-BGLAP, PCBD1, SCARA3, SNX5, YBX3, CENPM,
COMMD7, SUN3, ANP32B, EDN2, KCNN4, ARHGEF40, CHRAC1, NQO1, BAG2, MTA3, SMARCB1, FUCA2, LOXL1, C1orf53, CNDP2, RPS27L, TUBB6, PPP1R14B, ARFGAP2, AXL, UBE2C, TXNRD2, MYL2, UBE2E3, TUBA1C,
CSE1L, SMYD2, LOXL4, KRT80, HPS4, CTSC, BRK1, NAE1, HNRNPA2B1, PARVA, COMT, EIF4G2, MTCH1, CDK2AP1, ATN1, SPATS2L, MARCKSL1, MOV10, KPNB1, ADGRE5, NCSTN, PCLAF, TGFBI, EMP3, HMGB2,
TAGLN, MORF4L1, HAPLN1, SYNPO, RANBP1, GGH, VIM, ACTN1, HNRNPD, COMMD4, MRPS7, RBP1, SLC12A7, DNAJC9, SPARC, CALB2, CDK6, FOXD1, JTB, LAYN, S100A2, MRPL9, HNRNPAB, ZFP36L1, COL1A1,
NME4, RAB15, KCTD15, ARPC1B, ZNF580, BEX3, DNAJB12, TRIO, NDUFAF8, NUCKS1, SHISA5, ALDH3B1, CAPN2, SIPA1L1, KRT75, NCS1, EPS8L2, NPM1, CAV1, PFN2, BCL2L1, CFH, PGM1, FRMD6, IL18,
TNRC18, ANXA8L1, ANXA10, CNN3, CPNE2, KTN1, ANAPC16, CALM2, RAI14, PSMA1, FIS1, GSDMD, ADI1, RNF103-CHMP3, HNRNPC, SRMS, NUPR1, CCDC80, NSD2, CMPK1, KEAP1, MICALL1, CCND2, FST, RIPOR1,
HDDC2, TRPM2, MMP2, DNAJC5, AMIGO2, THY1, S100A11, ERH, EVA1A, DHX15, SDC1, TBC1D5, DDX17, TNNT2, TP53I3, MICOS10, TIMCC, NACA, CCND1, MTHFD2, SSRP1, PFN1, CCDC9B, HNRNPUL1, PKN1,
HSPD1, ITGB5, IRF2BP2, C1orf198, CD151, TSPO, TXNDC5, SELENOH, FKBP9, MAGED1, MRPS16, NUDT15, ARID1A, YBX1, MAP1B, NFYC, TLCD3A, ZNF655, KHDRBS1, VOPP1, NAP1L1, TRIP13, ZCCHC3, MED12, STOML2,
TMEM126A, LTBR, PNMA6A, ZXDB, BID, HNRNPF, MDK, CALD1, FOXM1, MELK, DNPH1, KRT34, SRSF7, SDC2, ACKR3, TGFB1I1, PLEKHJ1, QKI, ADAM9, DHRS4, LDHB, HDAC7, ZDHHC4, ANXA11, MTHFD1L,
ABLIM1, BCAT1, ACAA2, SNX17, MDFIC, TMEM123, OLFML3, NDUFS2, PPIL1, EMC1, CTBP2, UHMK1, MMP14, CCDC102A, SPAG5, ANO2, CHCHD1, CKAP5, MID1IP1, PSMB8, GAR1, SEPTIN9, POLE3, SCRN1, RBMS1,
MAGEA8, MISP, SIRPA, EWSR1, RBX1, TCF12, SMAD3, URGCP-MRPS24, SLC7A11, CCDC50, TRIOBP, PACSIN3, CKS1B, RHNO1, MAPK1IP1L, HCFC1, GSDME, CC2D2A, CDCA3, UBTF, GPC4, TCP11L1, YY1, MARVELD1, NCF2,
IFITM2, JPT2, CRTAP, OXCT1, COL16A1, GNB1, MSANTD3, KCNJ3, RCC2, UCK2, EPB41L3, GPR176, KCNH8, TNNT1, ASPH, MATR3, YAP1, CUEDC1, XBP1, CMBL, MCM3, SMIM10L1, SLC25A3, SMG9, SEPHS1,
MFAP5, PRDX3, MZT1, C19orf12, UQCC2, CTDSPL, PCBP4, BEX2, GPX8, PSORS1C1, NDST1, PHLDA3, TPGS2, XRCC6, NDUFB2, GLI2, CENPN, CAMK2N1, SELENOF, EEF1A1, DEK, IRS1, CMTM7, MESD, MRFAP1,
CLMB, TRIM58, DUSP11, MAGED4B, RHEB, MAGEA3, LANCL2, CCT6A, FXN, CBX3, LMNB1, SCCPDH, ANXA3, RABL6, ID3, HSPB8, XPC, CLNS1A, TM7SF3, FOXF2, EEF1A2, SLTM, TOE1, PDIA6, TPM4,
AURKA, MCRS1, LRRN1, PRKRA, EBPL, STK25, RCN1, IDH3B, VPS72, SYDE1, FADS2, CDC42EP1, SPG21, DERA, VMA22, BOD1, SNAPC5, OLA1, OCIAD1, RPS23, MCM6, ANXA1, SF3B3, MBOAT7, NELFCD,
FANCD2, MINDY4, PCBP1, VPS35L, TGFBR2, NT5C, RNF7, MRPL33, GLS2, RBPMS2, PTPN21, GMFB, RPL22L1, FAM111A, IFITM3, HNRNPR, RHBDD3, GNG12, NDUFS1, CCNB2, DYSF, LIMS1, RNASE3, PLK1, GTF3A,
TLE5, FJX1, CCT5, PBK, ADAMTS12, ANXA2, TTC31, REPIN1, DDB2, HINT3, NIPSNAP2, EPC1, KLK6, PEA15, PYCR1, CHST14, SH3BP4, SORBS3, PPP1R13L, PEF1, TMA7, FBXO22, PLSCR3, COL4A1, YWHAQ,
VAMP8, EIF2AK2, SRSF8, PAICS, MYBL2, VSTM1, LYPD1, NREP, ERAL1, KIF4A, SNRPC, EI24, CAMK1, CIAO2A, NFKB1, INHBA, CDC16, SYT17, UNC13D, CENPF, ST6GALNAC5, ZFHX3, PALLD, GPX1, AP2B1,
DLG5, AMMECR1L, ARPC2, KLHL5, USF2, ADNP, ACTR3, BTF3L4, TOP2A, C22orf39, IVNS1ABP, B4GALT2, TLK2, METTL9, CNBP, ARLN, ILF3, RPS6KB1, CEP78, MTHFD1, BNIP3L, ARPC5, SMAGP, MAP3K20, CAPNS1,
P4HTM, TMX2, SEPTIN11, HMGB1, TAF9, GSTK1, PTPMT1, SH3BGRL, CDC42BPA, APEX1, PTPN18, TRIM5, ADNP2, UBE2E1, RNASE12, MSRB3, FEN1, FGF1, WNT6, NFIB, SH3KBP1, DCBLD2, COPZ1, NME6, PXDC1,
HOMER3, KLHDC8B, PPIF, PIAS3, PATZ1, FAM171A1, NCOR2, LITAF, TSR2, TAF1D, CHCHD5, YWHAZ, CDV3, TOMM34, COPRS, BMP4, DYNLL1, TIMM9, FOXS1, LIF, SFPQ, SERTAD4, MSL3, DCTN2, TGFB2,
SDHC, CAPZA1, NUP62, LMAN2, TOR1A, RAB3GAP1, SYPL1, LSM5, IGF1R, CEBPD, EIF6, GPC1, ANP32A, IPO9, BLOC1S6, RXYLT1, PBX3, MAGEC1, DDX54, CBX5, PHF5A, RBM10, ATP5MC1, SUV39H1, HNRNPK,
TNPO1, ANLN, TYW3, UBE2Z, CHD3, TUT4, UBAP2L, MCMBP, RGS19, CTPS1, FTSJ1, ST20-MTHFS, POLR2K, ANP32E, FAM168B, COPS4, SCD, BNIP2, ZNF219, WWC2, ADAM19, TRIM16, QPRT, L3MBTL2, PIGW,
PCBD2, ZDHHC2, CSDC2, IGFBP5, TRMU, SP3, TACR1, SAE1, CCNY, DDX60L, HIGD2A, MAP4K4, LTAP1, PTPRA, C4orf46, PNPO, USP5, TTF2, QSER1, APOLD1, XRCC5, DAXX, TUSC1, SENP6, MSI2,
MAGED2, PLAC8, TMEM45A, DCTD, CISD2, GLI3, OSBPL10, TNS1, RBMX, NACA2, COA6, USP22, PPP1R11, CZIB, COX11, U2AF2, LINC02762, SP100, PPP4R3A, EDIL3, ATG5, NSD3, TBC1D22A, LTBP3, STAU2,
HAX1, TRIR, PXMP2, PAPSS2, ERBB2, USP24, MYCBP2, TMEM200C, JADE1, TLN1, ADORA2B, CTBP1, SCHIP1, ZNF404, CTSL, YDJC, ARHGAP11A, KCTD14, GEMIN4, TOMM22, UGP2, GNL3L, PTPRF, HSPE1, DTD1,
VDAC1, NMU, MRPL20, PYM1, DERL2, TBL1XR1, C1orf216, MECP2, APOBEC3B, HUWE1, NR2C2, TMEM98, SCARB2, SETD7, HDGFL3, VRK2, REXO2, RAB27A, PTGES3, PLPP4, EXOSC1, CCNG1, CYB5A, VPS33A, DUT,
MXRA8, CISD3, DDX1, MOB1A, PHC1, KIRREL1, PDPN, OCIAD2, HINT1, MCM5, PRNP, CDC27, MYH9, GLOD4, CDH13, TCF7L1, PKN2, PLXNB2, TPX2, GPC6, MYO19, HOXB3, CTSZ, FBLIM1, SPACA6,
NPR2, CCNB1, DEPDC1, SYNJ2BP, TEAD2, RNF115, DBN1, TAGLN2, THOC7, NUAK1, CTDSP1, PLS3, RTF2, CERS2, MYEOV, ZC3H11A, TMEM14C, BABAM1, RAD23B, LARP1, KCNMA1, PGAM4, TWF1, EXOSC8, RBBP7,
SCAF11, SMARCD1, TRAM1, EIF5AL1, CCNA2, TSEN15, CTF1, IBA57, POLR1A, CDCA4, DCTN6, PRELID1, HNRNPH3, ITGAE, PLP2, SOAT2, RNASEH2B, MANEAL, HIRIP3, R3HDM1, PPP4R2, LIMCH1, ZWINT, SERPINB6, SSB,
DTX3, SHMT2, NF2, FECH, MPDU1, PMEPA1, MOB3B, C5orf15, PCNX4, SOX9, KIF2C, NUDT19, ARHGEF19, MLLT11, SAMD4A, MAF1, GLO1, ENY2, ACBD6, PRR5L, SYTL3, NCKAP1, TWIST2, TUB, SLC6A9,
UBE4B, IPO5, AIFM2, CDK1, WDHD1, PTAR1, USP13, ENOPH1, RAD51D, KRIT1, SRSF2, UBASH3B, PBRM1, PLK2, ATL3, MAPK12, GAS6, SERF1A, PLXNB1, ENSA, ID1, BUB1B, HRCT1, MED10, ADD1,
NHP2, MAGEA12, XPO1, ORAI3, CENPV, TOP2B, WNT11, MED14, MRPL23, HOXC9, HOXC6, ANO6, TBK1, KRT7, TMED10, VANGL1, SKA2, PDGFA, PFDN1, RASGRF1, GSE1, MBD4, SRSF5, TM4SF1, CENPA,
SET, DPYSL3, PRAME, MCM7, SLC25A24, SFXN2, CUL4B, PKN3, COL4A2, CUL4A, BCAR1, NCOA4, C12orf57, FKBP3, RSF1, PBDC1, PARD6G, HOXB7, AHNAK, IL7R, LY6K, MSL1, TXNDC12, ISOC2, NUF2,
FOXN3, EIF3J, BMP1, TSPAN4, LRP10, HSP90AB1, LSM14B, FAT1, C1orf122, ST13, KIF20A, NDUFS3, DLGAP5, PHLDB1, ARID1B, NADK, SGCB, LEPROT, NONO, MRPS18B, HNRNPU, BAIAP2L1, GID8, C14orf119, WDR82,
AMOTL1, KHDC1, YWHAE, PROSER2, TAPBP, ATP5PB, RBM14-RBM4, FAM114A1, UBE2V1, HOXC11, TREX1, DAZAP1, TENM2, SEC14L3, ALPL, NUCB2, GDI2, CDC42, SLC9D1, RCC1L, RXRA, HOXA11, AKT1, RAB43, AKT3,
U2SURP, TMEM126B, VPS54, SOX12, CSTB, CTDNEP1, UBE2Q2, WRNIP1, COA5, FIP1L1, NCAPH, MRGBP, MFF, ATP5F1E, FOSL1, BAX, RAB8A, MED24, SRSF9, NOP10, KCNIP3, BTN2A1, MTLN, PRC1, MAP3K7CL,
ENO1, DSCC1, SREK1, SLC25A32, PCBP2, PNMA1, B2M, DNAJC21, NEK7, HMGN1, B4GALT5, KCMF1, PDAP1, SUGCT, PFDN4, CCT3, TAF11, SLC43A3, LARP6, C19orf33, ASXL1, MGST1, LOX, TRPC4AP, WNK1,
PSMB2, PTPN14, CASP4, NOTCH3, PEX2, DNPEP, PDE10A, SNRNP40, TUBGCP3, NBDY, ZMIZ1, GTF2F2, SPATS2, PPP2R1A, KIF23, WIPF1, SVBP, TMEM230, SLC39A14, PTGFRN, MRAS, TMEM268, DMAC1, ATRAID, DHRS4L2,
MAGEA11, TAOK1, KRT33B, AKIP1, SLC25A26, MCAM, IQSEC2, ZFYVE26, AOX1, ARPP19, TAX1BP3, TIMM13, ANKIB1, RAB1B, TNFRSF1A, PGAM5, MLLT6, OPA3, HDLBP, EED, UBE2J1, MAGEA4, RABGGTB, ABHD4, TRIM47,
GABARAP, DDX23, MMP24, ITGA3, SZRD1, RABL3, MAGEA6, SEPTIN7, UNKL, CAVIN1, WDR18, POLR1B, PSPC1, MAP3K4, ARMCX2, PSMG2, RUNX1, SMIM44, ATF4, SHISA9, TMEM223, ZNF16, LMO4, LRIG3, ZMYM4,
MBTPS1, LAMA5, PDCD7, TLR4, PSMC5, ITCH, UBE2D3, KIAA0232, UQCRFS1, CDCA8, PSMD8, PKP4, INPP1, TOMM5, ZBED3, LMNB2, TM9SF3, ZNF618, P3H4, WDR1, GTPBP6, WNT5A, PHETA2, AP2M1, RLIM,
POMZP3, IFNGR2, NIFK, MLH3, EPC2, HERPUD1, EPDR1, IL31RA, RCOR3, LBX2, CAPRIN1, TMEM80, CENPH, RBFOX2, ANGEL2, SEC11A, RPL23A, EDARADD, ADGRA3, LRRC41, JDP2, PCDHB16, IPO7, POLR2M, GTF3C6,
NSD1, SMCHD1, RPN1, URM1, JADE2, ATXN10, POLR3E, HSPA9, TMEM101, GYG1, ACAD8, ANTXR1, NDN, POTEF, KIFC3, PSTPIP2, NR2F6, GNG5, CFAP58, SLC25A15, VIRMA, RBBP8, HYLS1, C12orf75, HTATIP2,
IFRD2, RPLP0, KIF11, DONSON, PRMT2, VAPA, MRPS11, NUP155, CTCF, MGLL, MCUB, UBR5, MED28, GUF1, SRPX, GTF2IRD1, STRN4, DGKH, TSKU, TBC1D1, TMPO, WDR33, EHD2, IL13RA1, SHOC1,
METAP2, PHF10, DHX35, WFDC3, SH3BP2, FCMR, SRP9, MAGOHB, CPSF4, ERBIN, METTL5, GCN1, RBMX2, GCFC2, SEM1, UGDH, PLAU, PPP2R5E, GSTM4, CDC42SE1, ENOSF1, MMADHC, POLR2D, ABCC3, TPM2,
UBE2Q1, NR2F2, MRPL49, ZBED11, ARPC3, LCTL, COMMD1, ESPL1, CSTF2, PKP2, EID1, LRR1, TXN2, CDKAL1, STIL, BMPR2, TMEM106C, PCGF1, COX20, GTF2H1, TFG, NSMCE1, POGZ, TZMP1, PDS5A,
CXCL14, ZFP91, FADD, BROX, FXYD6-FXYD2, GNE, SDR39U1, TNFAIP2, PPP2CA, HSPB2, ZNF395, RBMS2, TOR2A, KNSTRN, RAD23A, CNOT11, RPL12, ZNF644, RCAN2, PARP3, S100A3, DNMT1, ZNF410, CPSF2, RBFA,
RIOX2, PRICKLE2, OGFRL1, DYRK2, GTF2IRD2B, INTS14, TTC17, HTR1D, RAPGEF1, TDP1, NDUFC1, EXOSC6, ARHGEF25, PECR, RSPO4, BRIX1, UQCC1, USP21, FGFR2, PKIB, PTPN12, IPO4, EID2, CENPO, ORAI2,
TMBIM1, PDSS1, SRSF1, ITPA, SEMA4C, CADM1, ALDH9A1, C11orf58, TSHZ3, NDUFAF6, EIF2B5, BACE2, HSF1, SYCP2, ANAPC1, TRAF3IP2, ZC3H15, CDCA5, LRRC57, DKC1, NAA35, ALPK2, ACCS, PRKAG1, CDK5RAP2,
BLOC1S5, F12, PSPH, ARGLU1, ZNF358, CCDC34, ADAR, DAAM2, NCAPD3, HDAC2, TMEM258, SAMD11, RBM5, ARHGEF1, ASIC1, DUSP22, EMB, MKI67, SLC13A3, SCMH1, URI1, PRKDC, SMARCA4, NRIP1, SERINC3,
ORMDL1, CKLF, BMP5, MAD2L1, NCBP1, ENC1, SH3BP5, MAPK9, ANKRD10, PRR7, EEF1E1, RHOA, TMEM106B, KLHDC3, SALL2, SPTB, TMEM263, STARD3NL, UBE2L3, FAM120A, EIF2A, ECT2, PPP4R1, LRRN2, ZNF462,
MAZ, PGRMC2, MN1, ZNF32, SRP14, ACOT9, ERG28, ZNF260, VPS4A, PDCD2, TCEAL6, MEPCE, DCPS, ECHDC1, ZNF133, RPS20, FEZ2, WDR13, HDHD2, PRKCQ, GALNS, AUTS2, ALDH18A1, ZRANB2, ZNF609,
PLAGL1, PCOLCE, SMDT1, CDC50A, PPP3CA, TSPAN31, KDELR1, DPY19L1, ZNRF2, DOCK2, BDH1, NCAPD2, BLOC1S2, VBP1, RFT1, TMED1, ZNF331, MOB3C, YLPM1, ISY1-RAB43, EDN1, MICAL2, DPF2, F2R, PRTFDC1,
SPRYD4, HNMT, ARAF, RIN3, PRPF38B, NFIX, PHLPP1, GP6, ARHGAP5, COPS3, HCFC1R1, FTO, SSH1, PDCD5, WWC1, RMI2, AURKB, SRSF3, G2E3, RTCA, GPRASP2, PA2G4, SMURF1, CREBZF, ARFGEF2,
ABHD14B, PTEN, ERFE, ALG14, SLC39A1, MRPL48, RRAS2, FKBP10, UBFD1, UBE2R2, ANAPC7, CRMP1, RNF213, LDOC1, HAUS4, CDKN2C, ZNF704, CDKN1B, NOB1, PDXK, WDFY3, NDUFAB1, CEP55, SUCLG2, DNMT3A,
PHGDH, ARHGEF39, DHRS11, MED13, COMMD3, NME1-NME2, KXD1, HMBOX1, SUGT1, COX8A, SCAF8, KRTCAP2, PARD3, ZFR, ADGRG1, SREBF2, UBE3C, DGKA, GNAL, TMPRSS4, CMSS1, ANXA7, MSMO1, ERCC6L2, SSR3,
AHI1, DCHS1, NR1D2, NUP205, KRT8, VAMP2, DELE1, MLLT1, TRIM22, DENND5A, MRPL42, TANK, GRHPR, TMEM243, RUNX2, CNPY3, REEP3, DRAM2, ARF5, CCNT2, ZNF33B, HECW1, DMKN, PSMD7, CLSPN,
NUP107, PPP4C, GPATCH4, HMGCL, CACYBP, TP53I11, DARS2, CRTC1, GBE1, MYOF, PTP4A3, UFC1, TRA2B, SRP72, MACF1, PSMC6, CORO2A, GNPAT, WAC, PIEZO1, PRKD1, SYTL1, ZNF428, LASP1, TMEM39B,
SESN1, HNRNPH1, PPIA, BORCS7, AK4, SOS1, SHC1, RBMS3, RCC1, NTAN1, SYNJ2BP-COX16, DGKD, GABRA5, MAN1A2, LSM4, SUPT16H, APOBEC3C, BORA, PRRC2B, NIF3L1, RIN2, MAB21L4, ARHGAP29, DUSP3, INPP5E,
FAABTP, TOR3A, UQCRB, EIF5, ITFG2, GPR87, SH3BGRL3, P3H3, CNIH4, WBP11, NRG1, ACOD1, TNNC1, IDS, SEC31A, ELFN2, LZIC, TGM2, SDAD1, PSMB6, TAF9B, ILDR2, SFMBT1, PPARG, ZC3H7B,
CLIP4, NUMB, DDTL, TP53INP1, RB1, CDK16, PARP12, VPS13A, SNW1, CPLANE1, BCL3, SLC25A13, AFAP1, SH3GLB1, ZNF516, ARMH3

Link: https://pubchem.ncbi.nlm.nih.gov/compound/6918638
